# Phenytoin (sodium)_hTERT-HPNE

Organism: Homo sapiens
Source: Harmonizome dataset Tahoe Therapeutics Tahoe 100M Perturbation Atlas
Set type: drug perturbation
Association: gene-drug perturbation associations by differential expression of gene following drug perturbation
Measurement: gene expression by RNA-seq

Phenytoin (sodium) perturbation in hTERT-HPNE cell line (Tahoe Therapeutics)

Increased expression (100):
FN1, STC1, MYH9, FAM13A, COL6A3, ARHGAP21, ITGB1, NDRG1, ATP13A3, LOC112694756, EEF2, ANXA2, SLC6A6, MMP1, SOD2, MMAB, HSPA5, ADM, TM4SF1, HLA-C, HSP90AB1, SLC2A3, MDM2, HDLBP, HSP90B1,
FMNL2, COL4A2, JARID2, GOLGA4, BHLHE40, FLNA, SPTBN1, HSPA8, WDR45B, PDE8A, RPL3, RASA2, ELL2, SF3B1, KDM3A, SGIP1, LOXL2, CLINT1, VIM, HELZ, ANXA5, USP3, FGFR1, ERO1A, TRPC4,
AKT3, TNS1, SEC24D, RPS3, CALR, FYN, PGM3, REV3L, YBX1, RBPJ, NGLY1, RNF145, UBR5, PJA2, ARRDC3, HILPDA, ADAM9, TPM3, MXI1, APAF1, SPAG9, DYNC1H1, TMSB4X, MSI2, RACK1,
AMPD3, ZEB1, CDPF1, RAB6A, EEF1A1, SEPTIN9, TTC3, TBC1D23, RPL34, CDC27, LMNA, DDIT4, RRBP1, UBR4, MEIS1, BZW1, RPL4, CUL3, P4HA1, LDHA, FAT1, COL4A1, EIF4H, NUP58, PLEC

Decreased expression (100):
- GAPDH (glyceraldehyde-3-phosphate dehydrogenase)
- NALF1 (NALCN channel auxiliary factor 1)
- PRKG1 (protein kinase cGMP-dependent 1)
- MT2A (metallothionein 2A)
- HLA-B (major histocompatibility complex, class I, B)
- COL1A1 (collagen type I alpha 1 chain)
- ASPH (aspartate beta-hydroxylase)
- PAPPA (pappalysin 1)
- ADGRB3 (adhesion G protein-coupled receptor B3)
- TMSB10 (thymosin beta 10)
- HMGA2 (high mobility group AT-hook 2)
- ADAMTS12 (ADAM metallopeptidase with thrombospondin type 1 motif 12)
- FTL (ferritin light chain)
- EXT1 (exostosin glycosyltransferase 1)
- VCL (vinculin)
- TIMP1 (TIMP metallopeptidase inhibitor 1)
- CDH13 (cadherin 13)
- MYO10 (myosin X)
- COL1A2 (collagen type I alpha 2 chain)
- DCBLD2 (discoidin, CUB and LCCL domain containing 2)
- FER (FER tyrosine kinase)
- TPT1 (tumor protein, translationally-controlled 1)
- ROBO2 (roundabout guidance receptor 2)
- LIMS1 (LIM zinc finger domain containing 1)
- FRMD4A (FERM domain containing 4A)
- DIAPH2 (diaphanous related formin 2)
- PDE3A (phosphodiesterase 3A)
- HSP90AA1 (heat shock protein 90 alpha family class A member 1)
- INTS6 (integrator complex subunit 6)
- AKAP12 (A-kinase anchoring protein 12)
- PLOD2 (procollagen-lysine,2-oxoglutarate 5-dioxygenase 2)
- ZSWIM6 (zinc finger SWIM-type containing 6)
- ZBTB20 (zinc finger and BTB domain containing 20)
- B2M (beta-2-microglobulin)
- OXR1 (oxidation resistance 1)
- RPS19 (ribosomal protein S19)
- RPS6 (ribosomal protein S6)
- MAGI2 (membrane associated guanylate kinase, WW and PDZ domain containing 2)
- LPP (LIM domain containing preferred translocation partner in lipoma)
- RBMS3 (RNA binding motif single stranded interacting protein 3)
- KIAA1549L (KIAA1549 like)
- PDLIM5 (PDZ and LIM domain 5)
- PRRX1 (paired related homeobox 1)
- SPRED2 (sprouty related EVH1 domain containing 2)
- GBE1 (1,4-alpha-glucan branching enzyme 1)
- RIGI (RNA sensor RIG-I)
- SPARC (secreted protein acidic and cysteine rich)
- ADAMTS6 (ADAM metallopeptidase with thrombospondin type 1 motif 6)
- IMMP2L (inner mitochondrial membrane peptidase subunit 2)
- CDK6 (cyclin dependent kinase 6)
- PLCB1 (phospholipase C beta 1)
- MED13L (mediator complex subunit 13L)
- EFCAB13 (EF-hand calcium binding domain 13)
- GLIS3 (GLIS family zinc finger 3)
- AHNAK (AHNAK nucleoprotein)
- RPS23 (ribosomal protein S23)
- JMJD1C (jumonji domain containing 1C)
- NBEAL1 (neurobeachin like 1)
- RPLP2 (ribosomal protein lateral stalk subunit P2)
- BPTF (bromodomain PHD finger transcription factor)
- FUS (FUS DNA/RNA binding protein)
- TGFBI (transforming growth factor beta induced)
- TAOK3 (TAO kinase 3)
- KLF12 (KLF transcription factor 12)
- IFIH1 (interferon induced with helicase C domain 1)
- NABP1 (nucleic acid binding protein 1)
- STARD13 (StAR related lipid transfer domain containing 13)
- RAD51B (RAD51 paralog B)
- CCL5 (C-C motif chemokine ligand 5)
- EMP1 (epithelial membrane protein 1)
- RPS15 (ribosomal protein S15)
- FGF5 (fibroblast growth factor 5)
- S100A10 (S100 calcium binding protein A10)
- YAP1 (Yes1 associated transcriptional regulator)
- SMURF2 (SMAD specific E3 ubiquitin protein ligase 2)
- RBBP6 (RB binding protein 6, ubiquitin ligase)
- COL3A1 (collagen type III alpha 1 chain)
- EXOC4 (exocyst complex component 4)
- PDE4D (phosphodiesterase 4D)
- IPO9 (importin 9)
- SNX14 (sorting nexin 14)
- RPL31 (ribosomal protein L31)
- PDE4B (phosphodiesterase 4B)
- PSD3 (pleckstrin and Sec7 domain containing 3)
- SLC38A2 (solute carrier family 38 member 2)
- IL6 (interleukin 6)
- CCDC102B (coiled-coil domain containing 102B)
- SASH1 (SAM and SH3 domain containing 1)
- CUX1 (cut like homeobox 1)
- CD44 (CD44 molecule (IN blood group))
- ABI3BP (ABI family member 3 binding protein)
- ITGA1 (integrin subunit alpha 1)
- MYO1D (myosin ID)
- ANKRD12 (ankyrin repeat domain 12)
- DPYD (dihydropyrimidine dehydrogenase)
- RPL28 (ribosomal protein L28)
- RPLP1 (ribosomal protein lateral stalk subunit P1)
- ITGA2 (integrin subunit alpha 2)
- YWHAB (tyrosine 3-monooxygenase/tryptophan 5-monooxygenase activation protein beta)
- VCAN (versican)
